Nfe2l2 KO mouse GSE18344 sample 960
Mus musculus, Enrichr library Gene Perturbations from GEO

Study: GSE18344
Set type: genes differentially expressed after knockdown, knockout, mutation or overexpression of the named gene
Resource: http://www.ncbi.nlm.nih.gov/geo/

Up-regulated or higher (324):
Ddx59, Gpr68, AI451250, Atp2a1, D5Ertd255e, Loricrin, Plcxd2, Cysrt1, Sprr2a2, Gbp10, Spib, LOC552902, Itgbl1, Mybpc2, Lce1a1, Lmcd1, Lce1c, H2-Q2, Serpine1, D830026I12Rik, Mt4, Pprc1, Ighg, Cib1, Orm2,
Igkv6-15, D14Ertd725e, Sprr1a, Ier5, Krt32, Mypn, Cxcl14, 5930405F01Rik, Ehd4, Serpina3n, Cd79a, Adi1, Gm19439, 1110002E22Rik, Defb4, Eppk1, Cxcl5, Sprr2a1, Smtnl1, Casq1, Hspa1b, Gm14326, Galnt15, Ctps1, Zmynd15,
Noct, Maff, Dmkn, Serpinb11, B230214O09Rik, Myh1, Hmcn1, Rpl3l, Arhgef37, Mapk7, Il1r2, Bank1, Lce1b, AI447881, Gpr15lg, Gm11827, Itgb1bp2, 9030622O22Rik, 5830408B19Rik, Tnnt3, Anxa9, Clk4, Gpatch4, Prg4, E030016H06Rik,
Them5, Blk, Rbm45, Cxcl1, Dsc1, Tnnc2, Myot, Golm2, Serpinb3c, 2010001K21Rik, Adam8, Alox12b, Ccl8, Tmem45a2, Cd300lg, Serpinb12, Cidea, Ccl17, Crct1, Slc10a6, Ch25h, Cd19, Synpo2l, Aspg, Junb,
Mybpc3, Agr2, Ltf, Jchain, 5033406O09Rik, Rsad2, BC003331, Bex1, Gm11346, 6030422H21Rik, LOC100504898, BB166591, Itga6, Klra17, Gm94, Tnni1, Sbsn, Smg7, Asprv1, Krt4, Spink5, 4833412E19Rik, Lce3f, Hspa1a, Max,
F630007L15Rik, Sphk1, Calhm6, Cnfn, Ccl22, H2-Ob, Bex2, Lypd3, Blnk, C77673, Tlr1, Thbs1, C030044O21Rik, 2310001H17Rik, 2810001G20Rik, Fbp1, Lce3c, Spata6l, Pinlyp, Psapl1, Unc5c, Igkv8-30, Mybpc1, Egr1, Lgi4,
Plcxd3, Egln3, Ndel1, Lce1i, Ppp1r3d, AU023617, Myl3, Ucp1, Kprp, 9530053H05Rik, D9Wsu90e, Ms4a1, Csta1, Pdcd5-ps, Dstn, C230007H23Rik, Dsg1a, Aqp4, Sprr1b, Actn3, Evpl, AI225934, Pdk4, Pkp1, Isg15,
Adamts15, Mzb1, Trim30d, 2300002M23Rik, Fgl2, 2210019G11Rik, Ly6d, Calm4, Metap1d, 9330159F19Rik, Ccdc122, D17Ertd165e, Tgtp1, Muc5b, D9Ertd256e, Tmem40, Ighm, Xpr1, Krt78, Src, 2600002B07Rik, Ighg3, D17H6S56E-5, Mcoln2, LOC73899,
Crabp2, 2900002J02Rik, Amhr2, Rbmxl2, Lce3a, 8430408J09Rik, Polr3g, 4930578G10Rik, Col17a1, Tgm3, Timp1, Sprr3, Fads2b, Lgals7, Myo1f, Dnm3os, Fos, Serpina3c, LOC640746, Crisp1, Krt5, Lce3b, Ighg2b, Grin2c, Lama1,
Gpr171, Gm14226, BC094435, Myom1, Hsd17b2, Cers3, Neb, Dyrk3, Trim30b, GM19270, Tgm1, Mylpf, C920006O11Rik, Mmachc, Calml3, Gfpt2, Lilrb4a, Ctxn3, 2210418O10Rik, Trim5, Lce1d, Areg, Tmem181a, Esm1, Mss51,
Fam25a, Klk10, Fhdc1, H2-K1, Fv1, Teddm3, Krt13, Myom2, B430316J06Rik, Asb5, Ccnb1ip1, Fbp2, Eprn, Bpifb5, Gpr18, Acta1, C230066G23Rik, Pla1a, Has1, Cxcr5, Apob, Exd1, 6330412A17Rik, Pilrb1, Fam107a,
E030047P09Rik, Irag2, Clu, C79601, Gpc3, BC018473, Gm14434, Lce1h, Klk11, Tnfrsf13c, Trim34a, Rgs1, Pvalb, Dcaf17, Lypd5, Nrap, Il36a, Nppa, Scgb3a1, Cd14, Nfil3, Hrnr, Gm19966, Btg2, Krtdap,
Mt2, Slc47a1, Gdf10, Edem3, Zbed6, H19, Ighg1, Vps52, 5830436I19RIK, Myh8, Hpx, Csprs, Lce1a2, Tnni2, Cdsn, Krt15, Capns2, Gm16316, Pou2af1, Ada, Milr1, Mela, Mbd1, Cst8

Down-regulated or lower (275):
Layn, Usp2, Gstm2, Srpx2, Ccl5, Nol3, Htr2b, Zfp994, Cd99, Pla2g4b, Rnf128, Fmo3, H2-Q5, 5430439M09Rik, Stmn2, Kyat3, Ms4a4c, Aplnr, Rsph1, Tril, Igkv12-46, Gstt3, 1600029I14Rik, 1700097N02Rik, Wnt5a,
Urah, Adora1, Psmc3ip, Tk1, Gzmb, Cbr1, Krt79, Naip2, Aldh1l2, Mgst2, Cd59a, Prkca, Adh1, Ifi204, C130057M05Rik, Cd200r4, Gsr, Erc2, Mest, Rab15, Bpifb1, A230055J12RIK, Adh7, Lypd6b, Ptgr1,
Slc7a11, Mmp12, Ifitm6, St6galnac1, Acsm1, Map4k2, Fcna, Cxcl10, Frmpd2, Zfp69, Smoc2, Eva1a, Pir, Mndal, Susd2, Gsto1, 1110046J04Rik, Ildr2, Cwc22, Me1, Fam216b, Chn2, Rnaseh2b, Gstm3, Veph1,
9130221J17Rik, Mir692-1, Gzma, 9530036O11Rik, LOC100047957, A230058F20Rik, Tmprss4, Clec11a, Ces1e, Spin2c, Ftl1, Ap4m1, Slc15a2, Sord, Cyp2a5, Agrp, Gclm, Chst8, Cp, Abcb6, Slc6a15, Npl, H2-Eb1, Pgd, Tmem14c,
2610005L07Rik, Tmem117, Mt3, Acox2, Wfdc6a, Clec10a, Gbe1, Zfp979, Tmem53, Pcbd1, Camkk1, Akr1c19, 1700012B09Rik, 9430081I23Rik, Cbr3, Rrm2, Fasl, Efcab10, Gss, Cd177, Rbm46, Gsta3, Trim12c, Eif5a2, Ces1f,
Mcm6, Abcc3, Sh2d1a, Slc25a12, Lypd2, 5730414N17Rik, Olfml1, Cyp4f16, Rgl1, Prf1, Tmsb15l, Slc6a20a, Ms4a6c, Klrd1, Zfp626, Lamc3, Hpcal4, BC048546, H2-Ea, Igfbp2, Gm19990, Cthrc1, Nqo1, Gstm1, Aox1,
Pxdc1, IL1F9, Clec1b, Slc5a12, Entpd5, Slurp1, Il15, Slc2a6, Acaa1b, Akr1b8, Nkg7, Vnn1, Sirpb1a, Mfap5, BB045044, Zfp949, Creld1, Gpr34, Ear12, Gm10700, Gsta2, Ppbp, Ugt1a10, Gm15417, Padi4,
Gap43, LOC100505027, Ppp1r1b, Srxn1, H2bc18, Marco, Fetub, 2210411A11Rik, Igf1, Kif7, Sult1d1, Aox3, Tmem205, Tgif1, Sft2d3, Cxcr6, Cyb5a, Cpxm1, Klhl42, Ggt1, Cracdl, Gpx2, Armh4, 4930588G05Rik, Arsj,
Tbxas1, Krt85, Mrap2, Fpr1, Ro60, Gsta4, Clec4n, E330020D12Rik, Wasf1, Ntf5, Otub1, Gm17586, Ear3, Amy1, D11Ertd717e, Gdpd3, Ptgfr, G6pdx, 0710001D07Rik, Ang3, Gsg1l, Tlcd2, Blvrb, Gria3, Slc67a2,
Steap2, Morn3, Popdc3, Pop4, Ncr1, Ndufaf5, Gpr153, Klrb1c, 2410004I01Rik, Gdf15, Ngp, Osbpl10, Trim68, Pon1, Fgfbp1, Slc40a1, Creg1, Tmem231, Mterf2, Ces1g, Pglyrp1, 4833441D16Rik, Aldh3a1, Gsta1, Gclc,
Cyp1b1, Slc48a1, Ces1d, Bbof1, Ptprg, Ackr2, Reep6, Baiap2l1, Cst7, Prdm8, Fam171b, Hoxa5, Pamr1, Uchl1, Kcnn2, Iqub, Igkv15-103, Osgin1, Cyp3a13, Eif2ak4, Nfe2l2, 2900097C17RIK, Ankrd66, Melk, Txnrd1
